Set: CPC006 MCF7 24H-BRD-K52075040-44.4
Species: Homo sapiens
Database: Enrichr library LINCS L1000 Chem Pert
Set type: genes differentially expressed after treatment with a drug or compound
Resource: https://clue.io/

Up-regulated or higher (59):
- ABAT (4-aminobutyrate aminotransferase)
- ABCA1 (ATP binding cassette subfamily A member 1)
- ACOX3 (acyl-CoA oxidase 3, pristanoyl)
- ADRA1A (adrenoceptor alpha 1A)
- AGPAT2 (1-acylglycerol-3-phosphate O-acyltransferase 2)
- AKAP8L (A-kinase anchoring protein 8 like)
- ALDOB (aldolase, fructose-bisphosphate B)
- ANO1 (anoctamin 1)
- ANO2 (anoctamin 2)
- AOX1 (aldehyde oxidase 1)
- APOE (apolipoprotein E)
- ATP11B (ATPase phospholipid transporting 11B (putative))
- B3GALT1 (beta-1,3-galactosyltransferase 1)
- B4GALT1 (beta-1,4-galactosyltransferase 1)
- BNC2 (basonuclin zinc finger protein 2)
- BRCA2 (BRCA2 DNA repair associated)
- C11ORF48
- C2CD5 (C2 calcium dependent domain containing 5)
- CAPG (capping actin protein, gelsolin like)
- CAPZA2 (capping actin protein of muscle Z-line subunit alpha 2)
- CD40 (CD40 molecule)
- CDHR1 (cadherin related family member 1)
- CLN3 (CLN3 lysosomal/endosomal transmembrane protein, battenin)
- CREB3L1 (cAMP responsive element binding protein 3 like 1)
- CROCC (ciliary rootlet coiled-coil, rootletin)
- CRTC3 (CREB regulated transcription coactivator 3)
- CRY2 (cryptochrome circadian regulator 2)
- DBH (dopamine beta-hydroxylase)
- DICER1 (dicer 1, ribonuclease III)
- DNASE1L1 (deoxyribonuclease 1 like 1)
- ENDOU (endonuclease, poly(U) specific)
- EP300 (EP300 lysine acetyltransferase)
- ERGIC3 (ERGIC and golgi 3)
- ERLIN1 (ER lipid raft associated 1)
- GAS2 (growth arrest specific 2)
- GRM1 (glutamate metabotropic receptor 1)
- GRN (granulin precursor)
- HSPA13 (heat shock protein family A (Hsp70) member 13)
- HSPH1 (heat shock protein family H (Hsp110) member 1)
- IGHM (immunoglobulin heavy constant mu)
- IL16 (interleukin 16)
- KCND3 (potassium voltage-gated channel subfamily D member 3)
- KCNK7 (potassium two pore domain channel subfamily K member 7)
- KRT5 (keratin 5)
- LOC100170939
- LYRM1 (LYR motif containing 1)
- MELK (maternal embryonic leucine zipper kinase)
- NOC2L (NOC2 like nucleolar associated transcriptional repressor)
- OR2W1 (olfactory receptor family 2 subfamily W member 1)
- PKP3 (plakophilin 3)
- PMM2 (phosphomannomutase 2)
- PROS1 (protein S)
- PTK2B (protein tyrosine kinase 2 beta)
- PTPRA (protein tyrosine phosphatase receptor type A)
- SMC1A (structural maintenance of chromosomes 1A)
- SYNGR3 (synaptogyrin 3)
- TMEM258 (transmembrane protein 258)
- UBQLN2 (ubiquilin 2)
- ZNF365 (zinc finger protein 365)

Down-regulated or lower (68):
- ANKRD49 (ankyrin repeat domain 49)
- CLCNKB (chloride voltage-gated channel Kb)
- HBB (hemoglobin subunit beta)
- OGFOD3 (2-oxoglutarate and iron dependent oxygenase domain containing 3)
- UFM1 (ubiquitin fold modifier 1)
- CD6 (CD6 molecule)
- KLK8 (kallikrein related peptidase 8)
- TRAPPC6A (trafficking protein particle complex subunit 6A)
- CALU (calumenin)
- TACC2 (transforming acidic coiled-coil containing protein 2)
- CNOT3 (CCR4-NOT transcription complex subunit 3)
- DUSP14 (dual specificity phosphatase 14)
- CYP1A1 (cytochrome P450 family 1 subfamily A member 1)
- CACNG2 (calcium voltage-gated channel auxiliary subunit gamma 2)
- MNAT1 (MNAT1 component of CDK activating kinase)
- KCND2 (potassium voltage-gated channel subfamily D member 2)
- CRIPT (CXXC repeat containing interactor of PDZ3 domain)
- TAOK2 (TAO kinase 2)
- GNPAT (glyceronephosphate O-acyltransferase)
- PAK4 (p21 (RAC1) activated kinase 4)
- ALG8 (ALG8 alpha-1,3-glucosyltransferase)
- HAUS7 (HAUS augmin like complex subunit 7)
- CPSF7 (cleavage and polyadenylation specific factor 7)
- WIPF2 (WAS/WASL interacting protein family member 2)
- ATP2A3 (ATPase sarcoplasmic/endoplasmic reticulum Ca2+ transporting 3)
- APLNR (apelin receptor)
- YRDC (yrdC N6-threonylcarbamoyltransferase domain containing)
- GIPC1 (GIPC PDZ domain containing family member 1)
- CD7 (CD7 molecule)
- ERLIN1 (ER lipid raft associated 1)
- CAMLG (calcium modulating ligand)
- NRP1 (neuropilin 1)
- COPS8 (COP9 signalosome subunit 8)
- BCLAF1 (BCL2 associated transcription factor 1)
- FBLN2 (fibulin 2)
- ADD3 (adducin 3)
- NHLRC2 (NHL repeat containing 2)
- NPY4R (neuropeptide Y receptor Y4)
- GPD2 (glycerol-3-phosphate dehydrogenase 2)
- ALOX5 (arachidonate 5-lipoxygenase)
- SPAG7 (sperm associated antigen 7)
- LPCAT4 (lysophosphatidylcholine acyltransferase 4)
- ATP6V0B (ATPase H+ transporting V0 subunit b)
- FRMPD1 (FERM and PDZ domain containing 1)
- KIFBP (kinesin family binding protein)
- GAR1 (GAR1 ribonucleoprotein)
- CCDC93 (CCC complex scaffolding subunit CCDC93)
- CNOT6 (CCR4-NOT transcription complex subunit 6)
- CLINT1 (clathrin interactor 1)
- CDC16 (cell division cycle 16)
- LBR (lamin B receptor)
- EAF2 (ELL associated factor 2)
- CALHM2 (calcium homeostasis modulator family member 2)
- ARHGAP33 (Rho GTPase activating protein 33)
- GPR161 (G protein-coupled receptor 161)
- CALD1 (caldesmon 1)
- CNOT8 (CCR4-NOT transcription complex subunit 8)
- ETAA1 (ETAA1 activator of ATR kinase)
- NET1 (neuroepithelial cell transforming 1)
- POP4 (POP4 ribonuclease P/MRP subunit)
- ADGRE5 (adhesion G protein-coupled receptor E5)
- TMCO1 (transmembrane and coiled-coil domains 1)
- ASMT (acetylserotonin O-methyltransferase)
- CXCL2 (C-X-C motif chemokine ligand 2)
- EZR (ezrin)
- AASDHPPT (aminoadipate-semialdehyde dehydrogenase-phosphopantetheinyl transferase)
- CLSTN3 (calsyntenin 3)
- JADE2 (jade family PHD finger 2)
